VU-0011562
Homo sapiens, Enrichr library LINCS L1000 Chem Pert Consensus Sigs

Set type: genes differentially expressed after treatment with a drug or compound
Resource: https://maayanlab.cloud/sigcom-lincs/#/Download

Up-regulated or higher (245):
ABCB7, ACD, ACKR3, ADAMDEC1, ADNP, ADRB2, AFG2B, ALDOA, AOPEP, AP2M1, APOC2, AR, ARFIP1, ARNT2, ATP13A3, ATP1A1, AZGP1, BAG1, BDH1, BMP2, BTK, C2CD5, CANT1, CAV1, CAVIN1,
CCL19, CCL20, CCL8, CCNG2, CD164, CD40, CD93, CDH1, CDHR5, CENPX, CFH, CHAC1, CHN1, CLDN7, COBLL1, COL15A1, COL1A2, COL3A1, COL6A3, COL7A1, COMMD4, COPS2, CPS1, CRK, CRYBG1,
CRYM, CSRP2, CTDSPL, CXCL13, CXCL9, CYB5A, CYFIP1, DCLK1, DCTN4, DDC, DIO2, DIXDC1, DMD, DNAJA3, DPT, DPYSL3, DRAM1, EFNB2, EGFL6, EIF1AY, EIF5A, EPHA3, ERAP1, ERC1, ERI2,
ETF1, ETHE1, ETS2, EXOC7, F12, FABP1, FEM1B, FGFR4, FOXA1, FOXF1, FRY, FST, FXYD3, FZD5, GBP1, GDE1, GK, GPD1L, GPNMB, GPX1, GRB7, GREM1, GSN, HHEX, HLA-DQA1,
HMG20B, HMGCS2, HPN, HPX, HSD11B1, HSPA4L, IARS2, ID1, ID3, IDO1, IFRD2, IL15RA, IRS1, ISG20L2, JAG2, KDM5D, KLF5, KRT15, KYNU, LAMB3, LGALS4, LIMA1, LPP, LRIG1, LRRC15,
LSM5, LTBP1, LUM, MAOA, MCTP1, MECOM, MET, MFAP1, MFAP2, MGAT4B, MMP12, MMP9, MPDU1, MRPS30, MRPS7, MT1E, MT1G, MT1H, MT1HL1, MT1X, MTCL1, MTUS1, MYBPC1, MYO1B, NAA50,
NAT1, NAV2, NEDD4L, NEFH, NFIC, NGRN, NIP7, NOP16, NPEPL1, NPTN, NR5A2, NUDT15, NUP85, NUPR1, OAT, OLFML2B, OSBPL10, P2RY14, PACSIN2, PBX3, PDLIM4, PER3, PIP, PLCB3, PLEKHA5,
PLPP3, PLVAP, POLR3G, PPL, PPP1R14B, PPP2R1B, PRMT1, PRMT5, PRPH, PRSS12, PTK2, PWP1, PYCARD, RAB13, RAPGEF2, RCHY1, RPS4Y1, RRN3, RSL1D1, RUNX1T1, S100A14, SELENOW, SEMA3A, SERPINF1, SFMBT1,
SHC1, SHOX2, SIRT3, SLC37A4, SLC38A4, SLC39A14, SLC39A6, SLC43A3, SLITRK5, SMTN, SOCS1, SORD, SPINT2, SPRY1, SRD5A1, STAG3, SYBU, SYNGR2, SYNGR3, TBC1D9, TFF1, TFF3, TM2D3, TMED3, TMEM38B,
TMEM87A, TNC, TNFAIP6, TNFRSF12A, TOX3, TRIM2, TRIP6, TSPAN8, TSPAN9, UBE2C, UBE2M, UBP1, UGT2A3, USP12, VNN1, VSNL1, WEE1, WNT5A, XPO7, ZNF586

Down-regulated or lower (247):
STAT4, AGTPBP1, HMOX1, CXCL8, ABLIM1, CYP1B1, ZNF467, MPO, PLAAT3, UGCG, MLF1, QKI, CCNB1, SERPINA3, EMX2, UCHL1, S100A9, DLC1, CD300A, PIK3R1, POMZP3, LEF1, LAMP5, TMX4, MUC16,
DAB2, CD52, NKX2-2, LAMB1, DLK1, CCR7, PIP4K2A, MGST3, S100P, CD48, LCK, EPCAM, SELPLG, EFHD1, AKT3, LGALS1, FMO2, ALDH3A1, NCF2, PLSCR4, LSP1, KLF2, NDRG2, GATA6, ANP32E,
FBLN5, F8, ADD3, SUPV3L1, TCTN1, MGP, STON1, SCGB1D2, ISYNA1, TIMP1, CPVL, SDCBP, TGFBR3, HOPX, NOTCH2NLA, DNAJC12, SLC11A1, GMPR, CENPU, PLIN2, KIF5C, IL32, COQ8A, BMP7, MCOLN1,
SERPINA5, SUCLG1, LCN2, ABCA8, C3, TUBB4A, IPO13, MS4A6A, SP110, SLC47A1, EPHX1, NNMT, PRAME, CYP11B1, SMOX, HSPB8, MAGED1, CD36, GALC, SLC7A7, IQGAP2, ADH1B, RGS4, SERPINE2, HSPA8,
KCNJ16, ITGAL, MYRF, HSPA1A, RIN3, FAM107A, MTERF3, LPXN, MARCO, ALOX5AP, PLLP, HBD, TRAM1, PNMA8A, VTCN1, RNASET2, CP, ART3, LY86, NAP1L1, SPA17, INAVA, SMURF2, TPD52L1, PLCB1,
G6PD, ACTA2, WT1, HCLS1, QPCT, ANXA1, KLRB1, HEBP2, HSPA6, CORO1A, LDHA, PTX3, DPYD, HTR2B, PNMA2, CRABP1, DEPTOR, AOX1, CHI3L1, LTF, CYP24A1, FABP4, PTGIS, ZDHHC6, MEIS2,
GLIPR1, PRKCB, SCGB2A1, CFI, VCAN, RBP4, MPC1, FCN1, TM4SF1, MAMLD1, CAT, APOD, LAPTM4B, ERP44, OXTR, AP3M2, NPTX2, KLK10, PTPN4, CFP, ST3GAL5, C5AR1, KRT81, JUND, PDGFRA,
CLDN10, VIM, ST3GAL6, CD14, RNASE1, MYBL1, DPP6, EN1, IFI6, FGF9, KLK11, HSPA2, PRKCA, PLAAT1, MMP7, ASXL2, MAP7, ACYP2, S100A12, MAN1C1, ARHGEF18, KLK6, C7, ME1, MSLN,
COCH, PLAAT4, TPPP3, TCAF1, ADGRG2, RORA, PPIF, NME5, NDRG4, RRAGD, CPB1, DAPK1, CDC20, ANXA6, GOLGA7, PROM1, NFASC, RPRD2, RARRES1, S100A8, SMC1A, KAZN, MPDZ, EIF1, SRGN,
GNAS, FNTA, ARHGEF3, RASGRP1, FN1, SLPI, PEG3, CALHM2, RRBP1, TCF7, FKBP11, FAM171A1, MUC5B, KRT23, ADA, RBP1, NRCAM, TAGLN, AKR1C3, THBS2, DKK1, GLDC
